Organism: Homo sapiens
Source: Enrichr library Proteomics Drug Atlas 2023
Set type: proteins whose abundance changes after treatment with a compound
Resource: https://www.nature.com/articles/s41587-022-01539-0

Up-regulated or higher (147):
AAGAB, ACTN3, ANKRD54, ANP32A, ARHGEF28, ARL2BP, ATMIN, ATP13A2, B3GALNT1, B3GALNT2, BCORL1, BSDC1, CABLES2, CALCOCO1, CALM2, CCDC14, CCDC97, CCNQ, CCT6B, CDC25B, CDC34, CENPM, CHCHD4, CLNS1A, CR2,
CRAMP1, CSNK2B, CSRNP2, CTSH, DEGS1, DIPK1B, DMAC2, DNLZ, ECI1, EEF1AKMT1, FAM107B, FBXW4, FCHSD2, FDXACB1, FGFR2, FKBP14, FUT8, FZD1, FZR1, GALNT13, GNAZ, GPRC5A, GRAMD2B, GTF3C6, GUK1,
HGH1, HLA-E, HOMEZ, HTT, IER5L, IFFO2, IFITM3, KCTD17, KDELR1, KDELR3, LARP6, LPIN1, LTO1, LYRM1, MAN2C1, MEMO1, METTL22, MIB2, MTHFD2L, MTUS2, MYBL1, NAP1L1, NASP, NEMP1, NFE2L2,
NFKBIA, NFKBIB, NFU1, NPM3, NXT1, PACRGL, PAIP2, PEX1, PLCB4, POLR3H, PPFIA3, PPP1R2B, PTBP2, PTMA, PTMS, PXDN, RAB30, RBM41, RCN2, RFX2, RNF126, RNF146, RPL37A, RUFY3, RWDD1,
SET, SF1, SINHCAF, SLC22A5, SLC23A2, SLC25A26, SLC3A2, SLC41A3, SLC9B2, SNTA1, SPIDR, STK40, SUFU, SULF2, SYAP1, TET3, TFR2, TIGD1, TLL2, TMCO6, TMEM14C, TMTC2, TNNC2, TPM2, TPM3,
TRIM15, TRIP12, TSLIG1, TSR2, TTC38, TTLL4, TUBD1, UBE2H, UBE2R2, UNC119, VHL, VWA1, YPEL5, ZBTB12, ZBTB2, ZNF428, ZNF445, ZNF597, ZNF600, ZNF721, ZNHIT1, ZYG11B

Down-regulated or lower (147):
ACTBL2 AKNA ALDH1A1 ALDH1L2 AMDHD1 ARHGAP44 ARPC5L ARSG ATP7B AURKAIP1 BID BLOC1S2 BORCS5 BTBD7 CALB2 CBR3 CCDC158 CCDC82 CD63 CDA CELSR2 CEMIP CETN1 CETN2 COL13A1
COMMD10 COMMD3-BMI1 COX5A CPAP DDAH2 DDX60L DES DMGDH DOCK3 DUS4L ELK3 ELOVL6 ENO1 ENTR1 EPS8L1 FAM117B FAT3 FBXO17 FGFR1OP2 FGFRL1 GAS2L1 GAS6 GEM GFOD2 GGT7
GJB3 GLMP GLO1 GLRX H1-2 HSBP1 HSD11B2 HSPE1 HSPG2 IER3IP1 JRK KALRN KATNBL1 KDM4D KLHL22 KMT5C LCORL LGALS1 LSM11 MAFF MALRD1 MED29 MKS1 MOCS1 MRPL53
MT1X MYH7B NCOR1 NENF NFKBIL1 NR1D2 OTC PARK7 PLA2G4A PLIN3 POLE4 PPIL3 PRDX1 PREX1 PRRX2 PTK6 PTPRB RAB26 RANBP1 RFT1 RIDA RIN3 RNF185 RPP25 RUNX3
S100A14 S100A6 SCAND1 SDCCAG8 SDR16C5 SGTB SHC4 SLC1A1 SMYD4 SNX21 SOD2 SON SPPL3 SPSB3 SS18L1 SYNE4 SZT2 TENM2 TFG TIMCC TIMM8A TMEM161B TMSB10 TNFRSF21 TOB1
TRIM29 TRO TSPAN3 TSPAN9 TYK2 UBE2B UBQLN1 UNC13A UNC5B UROS USP27X USP46 WWC3 XTBD1 ZC3HAV1 ZDHHC2 ZNF12 ZNF385B ZNF496 ZNF639 ZNF808 ZSCAN26

Gene list: CAY10650
